ENPEP
Homo sapiens, Harmonizome dataset LINCS L1000 CMAP CRISPR Knockout Consensus Signatures

glutamyl aminopeptidase (aminopeptidase A).  (NCBI Entrez Gene Database, 2028)

Link: https://ncbi.nlm.nih.gov/gene/2028
Set type: gene perturbation
Association: gene-gene associations by differential expression of gene A following perturbation of gene B
Measurement: gene expression by L1000 assay

Increased expression (250):
SSBP2, RGCC, CA2, XIC, GPM6B, CLC, S100A9, CD59, SCGB2A1, DEFB1, FABP4, ALOX5, HOXB2, KRT23, ANXA1, MME, SRGN, AK4, CLIC5, CYP4B1, ADIRF, CRISP3, CNN3, BTG3, FOLR1,
CSRP3, NFATC3, ANPEP, CXCL14, MT1G, PITX3, RNASE1, DEFA4, MNAT1, ID3, MECOM, MT1X, MT1F, BBOX1, STOM, MT1E, SST, CXCL12, CYBRD1, G0S2, SGCE, CD52, LCP1, SLC39A8, HBB,
BEX4, TRAM1, MUC16, PEG10, HSPA2, IGFBP2, GJA1, TCF21, IFIT1, S100A12, UBE2E3, PRG2, SCGB1D2, CEACAM8, ZNF395, EHF, ARG1, THBS1, CRABP2, LAPTM4B, IFI44L, MT1H, MT1HL1, DPYD, EAPP,
DNAJB9, AMH, LTF, PPBP, DAZAP2, SLPI, ID4, CLEC2B, PDP1, GABARAPL2, CLDN10, GATM, FCN1, HSD11B2, COMMD10, RDX, SPON1, TCEAL9, ENPP4, IFI27, DNAJA3, S100P, ARMCX2, CYTIP, EVI2A,
ADD3, IFI44, ARPP19, CDK14, TREM1, RRAGD, CD40, MS4A3, PEX2, ALDH6A1, GCA, IL1R1, IL6ST, EXOC5, ERAP1, DYNLT1, HAT1, FAM107A, RAPGEF5, CTDSPL, SGMS1, SCNN1A, CALB1, CAMP, TXNDC9,
B3GNT2, FZD1, BPI, ASNSD1, CLDND1, PRKACB, ATG5, PON2, FMO1, MCL1, DAXX, TGFBR3, AGPS, IL15, KDM5A, MRPL17, CCDC6, NAT1, ADH5, RASGRP1, DMAC2L, GRB7, MSR1, ALOX5AP, KIF2A,
EPHX1, PRKAR2B, ATP6V1C1, STEAP1, ABHD5, FXYD3, SMC1A, GOLT1B, SLC4A4, HSPE1, FCGR3B, MNDA, COL4A5, PRSS21, NR1D2, RFTN1, EIF5, PDCD10, TFDP2, C5AR1, VTCN1, IFITM1, GPR37, LAMP3, CLIC2,
RGL1, MMP8, MOCS2, MGAM, DOK5, SELENOT, AQP9, CCL14, SLC26A2, NCF4, PDE2A, FABP5, BDH2, LYPLA1, GLUD2, ME2, IFIH1, SERPINA1, PNO1, ARL3, CEACAM6, ZNF652, WT1, APOO, MACIR,
MED21, SDC2, NDC1, MYO1C, LRRC17, BRCA1, PLSCR1, RIPK2, TFDP1, PSTPIP2, MT1M, PPP1R16B, SKP1, CAPRIN1, BMX, CCL8, DLEU1, GPR137B, RPS5, FKBP1B, PBK, LEPROT, ELANE, CSF2RB, IFIT3,
LY75, SAMSN1, ID1, SLFN12, TAF12, LY96, APOBEC3G, IVNS1ABP, NDUFB5, HOXB6, RSAD2, REEP5, NOP10, NDUFS4, LTBP1, MT2A, NUDT21, BST2, CA12, GCH1, SERPINB9, TMEM100, RRS1, AZU1, SLC44A4

Decreased expression (248):
RPS4Y1, KDM5D, EIF1AY, HSPB8, TGFBI, GNAS, DES, ABCC3, APOD, PTP4A3, DKFZP586I1420, SCD5, SRC, TFF1, RNF128, NRCAM, ACTC1, PAN2, EEF1A2, DDX3Y, AGR2, SERPINF1, AKR1B10, AKR1C2, CSK,
EPS8, CEBPA, LGR5, REG1A, ADCY1, S100A10, RAMP1, SKIC2, PDLIM3, COQ8A, DUOX2, SLC38A1, TIMM17B, CKM, PROM1, PLA2G2A, GOLGA8A, LRP4, SLC7A5, SPON2, PDLIM5, LSM5, ACTA1, SLCO4A1, MET,
CEMIP, BEX1, CCL21, GPX2, ABHD2, ANKRD10, SYNM, CEACAM5, SPRED2, IRS1, ACADVL, APLP2, ITGA7, PLXND1, SNRNP70, LIPG, FHL1, MICAL1, PKD1P1, STX16, RGS5, GUSB, ITPR3, KCNJ16, IKBKE,
AKR1C1, VSNL1, TENT5A, TESC, NELL2, TNNC1, KANK1, PIEZO1, ASS1, TG, IRS2, EFHD2, COL9A2, LGALS4, AOPEP, CXCL5, KLHL41, TPSAB1, APOLD1, GRAMD4, MICALL2, RRAGA, YTHDF1, TENM1, USP9Y,
KCNMB1, DGKD, COL9A3, ARFGAP3, C3, PRKCSH, IGFBP1, HPCAL1, TNNC2, TCTA, MYL1, CNPY3, NPIPA1, TIMP1, RABEP2, HSPB7, TFF3, SNAP25, SORBS1, ACTG2, TNFRSF10B, ALDH7A1, CSGALNACT1, ZFPM2, FUCA1,
TIMP4, LGR4, TTN, CDK5RAP3, VEGFA, PSMD4, ELK3, MLLT3, REG3A, BCHE, DPY19L1, NAV2, PLXNB2, TLE1, LAMB1, DEFA5, NEAT1, RBPMS, WDR6, SUGP2, DDAH1, CDC34, NID2, MYL2, PTN,
IGSF3, PLCB3, LGALS3, MARCKSL1, CROCCP2, NCOR2, SPATA20, ERP29, TIMP3, REEP1, HELZ, FABP7, GTF3C1, TRIO, P3H2, AKR1C3, REG1B, RNF43, EPHA2, UCP2, RBM6, MYH11, SPG7, E2F2, CASQ2,
MMP1, IGFBP6, LAT2, SPINK2, OLFM1, UBE4A, RRBP1, KYNU, UCKL1, TH, SPOCK1, TRRAP, PYGL, IGHMBP2, SMTN, DEGS1, MAPKAPK2, IL6R, STC1, MUC13, CD7, HACD1, DACH1, TSPAN8, NAPA,
CUL9, NBEA, MS4A6A, CRYBG1, ELN, ST18, MPRIP, ATP6V0E2, LAMB3, SNHG14, AGTPBP1, POR, SETBP1, FN1, SLC29A1, GPX3, RALGDS, OPHN1, ATP10B, SEMA4D, RAMP3, PLEC, INPPL1, MTA1, PIN1,
PMP22, FOXE1, OBSL1, HDAC1, ACTN2, DEFA6, ABCC10, CD44, NSUN5P1, CA10, CD320, TPM3, ETFB, SRSF11, RXRA, MXRA5, HYOU1, GSTT1, ABL1, ABHD11, PLOD3, STON1, MUC5B
